BRD-K18163752_-666_HEPG2_6.0_h_10.0_um
Homo sapiens, Harmonizome dataset LINCS L1000 CMAP Signatures of Differentially Expressed Genes for Small Molecules

Set type: small molecule perturbation
Association: gene-small molecule associations by differential expression of gene following small molecule perturbation
Measurement: gene expression by L1000 assay

Increased expression (116):
- MCL1 (MCL1 apoptosis regulator, BCL2 family member)
- HERPUD1 (homocysteine inducible ER protein with ubiquitin like domain 1)
- DUSP5 (dual specificity phosphatase 5)
- EGR3 (early growth response 3)
- ASNS (asparagine synthetase (glutamine-hydrolyzing))
- CEBPG (CCAAT enhancer binding protein gamma)
- ZFAND5 (zinc finger AN1-type containing 5)
- KLF4 (KLF transcription factor 4)
- FOSL2 (FOS like 2, AP-1 transcription factor subunit)
- RHOB (ras homolog family member B)
- KLF5 (KLF transcription factor 5)
- KLF2 (KLF transcription factor 2)
- ETS2 (ETS proto-oncogene 2, transcription factor)
- DDIT3 (DNA damage inducible transcript 3)
- KRT6B (keratin 6B)
- ZFP36 (ZFP36 zinc finger CCCH-type)
- ICAM1 (intercellular adhesion molecule 1)
- TXNRD1 (thioredoxin reductase 1)
- KDM5D (lysine demethylase 5D)
- SAT1 (spermidine/spermine N1-acetyltransferase 1)
- NFE2L2 (NFE2 like bZIP transcription factor 2)
- SINHCAF (SIN3-HDAC complex associated factor)
- TLR4 (toll like receptor 4)
- HBEGF (heparin binding EGF like growth factor)
- GADD45A (growth arrest and DNA damage inducible alpha)
- ADM (adrenomedullin)
- FOSL1 (FOS like 1, AP-1 transcription factor subunit)
- NR4A1 (nuclear receptor subfamily 4 group A member 1)
- FOXO3 (forkhead box O3)
- RRP8 (ribosomal RNA processing 8)
- MYC (MYC proto-oncogene, bHLH transcription factor)
- EREG (epiregulin)
- ATF3 (activating transcription factor 3)
- GCLM (glutamate-cysteine ligase modifier subunit)
- BAZ1A (bromodomain adjacent to zinc finger domain 1A)
- CCNL1 (cyclin L1)
- S100P (S100 calcium binding protein P)
- CCN2 (cellular communication network factor 2)
- HES1 (hes family bHLH transcription factor 1)
- CCN1 (cellular communication network factor 1)
- 1060P11.3
- CDKN1C (cyclin dependent kinase inhibitor 1C)
- MSH6 (mutS homolog 6)
- SLC3A2 (solute carrier family 3 member 2)
- PPP1R15A (protein phosphatase 1 regulatory subunit 15A)
- PNKP (polynucleotide kinase 3'-phosphatase)
- GABPB1 (GA binding protein transcription factor subunit beta 1)
- EGR2 (early growth response 2)
- BHLHE40 (basic helix-loop-helix family member e40)
- JUN (Jun proto-oncogene, AP-1 transcription factor subunit)
- KLF10 (KLF transcription factor 10)
- GADD45B (growth arrest and DNA damage inducible beta)
- TMEM176B (transmembrane protein 176B)
- SLC2A3 (solute carrier family 2 member 3)
- DUSP1 (dual specificity phosphatase 1)
- FOSB (FosB proto-oncogene, AP-1 transcription factor subunit)
- LCP2 (lymphocyte cytosolic protein 2)
- ID2 (inhibitor of DNA binding 2)
- SFN (stratifin)
- ETNK1 (ethanolamine kinase 1)
- RCAN1 (regulator of calcineurin 1)
- NCK1 (NCK adaptor protein 1)
- SIK1 (salt inducible kinase 1)
- TNFAIP3 (TNF alpha induced protein 3)
- NKX3-1 (NK3 homeobox 1)
- EGR1 (early growth response 1)
- SERPINE1 (serpin family E member 1)
- AKR1C2 (aldo-keto reductase family 1 member C2)
- CHN2 (chimerin 2)
- SOD2 (superoxide dismutase 2)
- NFKBIA (NFKB inhibitor alpha)
- DSP (desmoplakin)
- KRT14 (keratin 14)
- NAV3 (neuron navigator 3)
- BRD2 (bromodomain containing 2)
- CALB1 (calbindin 1)
- IER3 (immediate early response 3)
- NFIL3 (nuclear factor, interleukin 3 regulated)
- GSE1 (Gse1 coiled-coil protein)
- VEGFA (vascular endothelial growth factor A)
- UBQLN2 (ubiquilin 2)
- HMOX1 (heme oxygenase 1)
- STAT6 (signal transducer and activator of transcription 6)
- AKR1C3 (aldo-keto reductase family 1 member C3)
- TIPARP (TCDD inducible poly(ADP-ribose) polymerase)
- TACSTD2 (tumor associated calcium signal transducer 2)
- LTBP3 (latent transforming growth factor beta binding protein 3)
- EIF1AY (eukaryotic translation initiation factor 1A Y-linked)
- CHIC2 (cysteine rich hydrophobic domain 2)
- TRIB1 (tribbles pseudokinase 1)
- ZNF586 (zinc finger protein 586)
- ALDH1A1 (aldehyde dehydrogenase 1 family member A1)
- NDRG1 (N-myc downstream regulated 1)
- IER2 (immediate early response 2)
- SERPINA3 (serpin family A member 3)
- LDLR (low density lipoprotein receptor)
- NQO1 (NAD(P)H quinone dehydrogenase 1)
- CXCL8 (C-X-C motif chemokine ligand 8)
- PAPOLA (poly(A) polymerase alpha)
- TRIB3 (tribbles pseudokinase 3)
- MAFF (MAF bZIP transcription factor F)
- MED1 (mediator complex subunit 1)
- JUNB (JunB proto-oncogene, AP-1 transcription factor subunit)
- KLF6 (KLF transcription factor 6)
- TFF3 (trefoil factor 3)
- DDX3Y (DEAD-box helicase 3 Y-linked)
- SYT1 (synaptotagmin 1)
- PDLIM5 (PDZ and LIM domain 5)
- ZEB2 (zinc finger E-box binding homeobox 2)
- BTG1 (BTG anti-proliferation factor 1)
- RIOK3 (RIO kinase 3)
- PHLDA2 (pleckstrin homology like domain family A member 2)
- SMAD3 (SMAD family member 3)
- CYP1B1 (cytochrome P450 family 1 subfamily B member 1)
- PTP4A1 (protein tyrosine phosphatase 4A1)
- ELF3 (E74 like ETS transcription factor 3)

Decreased expression (43):
ANOS1, ARNT2, C14orf132, CA2, CALU, CCNB1, CDC25A, DKK3, DNAJA3, FGFR2, FHL1, GAL, GJA1, IGHM, JCHAIN, KIF20A, LBR, MAT2A, MME, MYH10, NR2F6, NT5DC2, PAPSS2, PCSK1N, PNISR,
PON3, POU2AF1, PPP1R3C, PXDN, RBM8A, RRM2, SOX11, SST, STARD7, SUPV3L1, TARDBP, TCF4, TIMP3, TPSAB1, TPSB2, TRAK2, TSPAN12, TSPAN13
